# Dexamethasone_HepG2/C3A

Organism: Homo sapiens
Source: Harmonizome dataset Tahoe Therapeutics Tahoe 100M Perturbation Atlas
Set type: drug perturbation
Association: gene-drug perturbation associations by differential expression of gene following drug perturbation
Measurement: gene expression by RNA-seq

Dexamethasone perturbation in HepG2/C3A cell line (Tahoe Therapeutics)

Increased expression (100):
- SERPINA1 (serpin family A member 1)
- SERPINE1 (serpin family E member 1)
- APOB (apolipoprotein B)
- ERRFI1 (ERBB receptor feedback inhibitor 1)
- MT2A (metallothionein 2A)
- GPC3 (glypican 3)
- ENO1 (enolase 1)
- C3 (complement C3)
- DSPP (dentin sialophosphoprotein)
- FN1 (fibronectin 1)
- ACSL4 (acyl-CoA synthetase long chain family member 4)
- SERPINA3 (serpin family A member 3)
- RALGAPA2 (Ral GTPase activating protein catalytic subunit alpha 2)
- FBF1 (Fas binding factor 1)
- LRRTM4 (leucine rich repeat transmembrane neuronal 4)
- ITPR2 (inositol 1,4,5-trisphosphate receptor type 2)
- CCL20 (C-C motif chemokine ligand 20)
- RPS6 (ribosomal protein S6)
- HSP90AB1 (heat shock protein 90 alpha family class B member 1)
- SPTBN1 (spectrin beta, non-erythrocytic 1)
- TRIM26 (tripartite motif containing 26)
- P4HA1 (prolyl 4-hydroxylase subunit alpha 1)
- TF (transferrin)
- FGG (fibrinogen gamma chain)
- ELL2 (elongation factor for RNA polymerase II 2)
- TIMP1 (TIMP metallopeptidase inhibitor 1)
- MDM2 (MDM2 proto-oncogene)
- PABPC1 (poly(A) binding protein cytoplasmic 1)
- GPAM (glycerol-3-phosphate acyltransferase, mitochondrial)
- SOS1 (SOS Ras/Rac guanine nucleotide exchange factor 1)
- ZMYND8 (zinc finger MYND-type containing 8)
- TFPI (tissue factor pathway inhibitor)
- APOE (apolipoprotein E)
- GAPDH (glyceraldehyde-3-phosphate dehydrogenase)
- DDIT4 (DNA damage inducible transcript 4)
- RBM39 (RNA binding motif protein 39)
- AFDN (afadin, adherens junction formation factor)
- HSPD1 (heat shock protein family D (Hsp60) member 1)
- PRRC2C (proline rich coiled-coil 2C)
- A2M (alpha-2-macroglobulin)
- CPE (carboxypeptidase E)
- NUCKS1 (nuclear casein kinase and cyclin dependent kinase substrate 1)
- MAN1A1 (mannosidase alpha class 1A member 1)
- MBNL3 (muscleblind like splicing regulator 3)
- RPL11 (ribosomal protein L11)
- UBE2D2 (ubiquitin conjugating enzyme E2 D2)
- KIF5B (kinesin family member 5B)
- HIF1A (hypoxia inducible factor 1 subunit alpha)
- ITIH2 (inter-alpha-trypsin inhibitor heavy chain 2)
- FGA (fibrinogen alpha chain)
- MAP4K4 (mitogen-activated protein kinase kinase kinase kinase 4)
- NEDD9 (neural precursor cell expressed, developmentally down-regulated 9)
- RPS12 (ribosomal protein S12)
- FTL (ferritin light chain)
- PLOD2 (procollagen-lysine,2-oxoglutarate 5-dioxygenase 2)
- ABCA5 (ATP binding cassette subfamily A member 5)
- OGA (O-GlcNAcase)
- TPT1 (tumor protein, translationally-controlled 1)
- IFNGR1 (interferon gamma receptor 1)
- VPS54 (VPS54 subunit of GARP complex)
- CFB (complement factor B)
- ECE1 (endothelin converting enzyme 1)
- MATN3 (matrilin 3)
- EEF2 (eukaryotic translation elongation factor 2)
- EPAS1 (endothelial PAS domain protein 1)
- KIF1B (kinesin family member 1B)
- MATR3 (matrin 3)
- TNFAIP3 (TNF alpha induced protein 3)
- APOA2 (apolipoprotein A2)
- PTPN12 (protein tyrosine phosphatase non-receptor type 12)
- NIPBL (NIPBL cohesin loading factor)
- RPLP0 (ribosomal protein lateral stalk subunit P0)
- PGK1 (phosphoglycerate kinase 1)
- PTBP3 (polypyrimidine tract binding protein 3)
- APOA1 (apolipoprotein A1)
- CTSB (cathepsin B)
- ARL6IP1 (ARL6 interacting reticulophagy regulator 1)
- FKBP5 (FKBP prolyl isomerase 5)
- PTPRM (protein tyrosine phosphatase receptor type M)
- PCM1 (pericentriolar material 1)
- NEDD4L (NEDD4 like E3 ubiquitin protein ligase)
- WDR45B (WD repeat domain 45B)
- PHIP (PHIP subunit of CUL4-Ring ligase complex)
- GOLGA4 (golgin A4)
- FOXN3 (forkhead box N3)
- SELENOP (selenoprotein P)
- LRMDA (leucine rich melanocyte differentiation associated)
- RACK1 (receptor for activated C kinase 1)
- RAB1A (RAB1A, member RAS oncogene family)
- CDK19 (cyclin dependent kinase 19)
- RTN4 (reticulon 4)
- KTN1 (kinectin 1)
- SRRM1 (serine and arginine repetitive matrix 1)
- MED13L (mediator complex subunit 13L)
- RRBP1 (ribosome binding protein 1)
- ZNF292 (zinc finger protein 292)
- RBM25 (RNA binding motif protein 25)
- MAP3K2 (mitogen-activated protein kinase kinase kinase 2)
- PTTG1IP (PTTG1 interacting protein)
- RB1CC1 (RB1 inducible coiled-coil 1)

Decreased expression (100):
IGF2, AKAP12, SAMD4A, MAML2, EHBP1, ASPH, GMDS, DCBLD2, ATXN1, FRMD5, INTS6, NPAS2, PDLIM5, EXT1, GBE1, HMGA1, RERE, AGAP1, MAGI2, DTNA, HIVEP2, FAT1, PITPNC1, CRIM1, EGR1,
DST, STAT1, RNF213, GRB10, NDRG1, NHSL1, NKD1, SPATS2L, GK, MCL1, PARD3, PRKCA, RIGI, ITGA2, SRGAP1, TMSB10, ATP10A, RASGRF2, ABTB2, FOXP1, OSBPL10, PHLDA1, ARHGAP26, GPC6, ZHX2,
MKLN1, SP100, JAG1, ZSWIM6, SLC4A7, EIF2AK2, ENKUR, MSI2, VEGFA, AGO2, FAM107B, LARGE1, SNTB1, ARIH1, DLC1, ITGAV, MYO1E, ZBTB20, MTHFD1L, CMIP, IGFBP3, IGF1R, TNS3, ATF7IP2, SPSB1,
TIMP2, FILIP1L, SUPT3H, CNKSR3, RASA2, RUNX1, PTPRN2, ERN1, MX2, HOMER1, GLIS3, LIMS1, FARP1, SLC7A11, FNDC3B, CSGALNACT2, STK17A, TRIM25, RASAL2, SMAD3, HPCAL1, TNS1, FMNL2, VCAN, ASAP1
